Gene set: Dehydroepiandrosterone
Species: Homo sapiens
Database: Enrichr library LINCS L1000 Chem Pert Consensus Sigs
Set type: genes differentially expressed after treatment with a drug or compound
Resource: https://maayanlab.cloud/sigcom-lincs/#/Download

Up-regulated or higher (247):
ARID5B, SERPINB3, SLC7A11, CETN2, SFN, LRIG1, MYL6B, PKIG, KRT7, SNRPB, COMT, ABCC4, MLF1, COG7, ADRB2, SIK1, AQP3, THBD, ALDH1A1, FRMD4B, HDAC9, FAM50B, ITGB1BP1, ITM2A, MAP2K6,
SPATS2L, SLC12A2, CH25H, CHMP4A, AK4, COBL, TRIM29, ACOX2, SERPINB9, GRB7, EMX2, SPP1, LMO4, KRT6A, INHBB, MT1G, RGCC, BIK, HS3ST1, IFI27, DAZAP2, CLU, SOX17, MT1HL1, KCNJ2,
GJA1, CRIP1, SEMA3A, FGFR3, KCNJ16, KRT5, TNFSF10, CLDN8, FZD6, SKAP1, ZBTB38, ATP6V0E2, CD2, ALDOC, MT1E, SCEL, RELN, ETNK1, CXCL10, WWOX, UBR7, CASP7, CCDC91, CD34, IRF6,
ABHD6, CST7, SSBP2, CD48, TOX3, SERPINB4, IL2RB, DCUN1D4, SPRR3, GTPBP8, APOBEC3B, PRPF4, DHRS9, CDH6, RASGRP1, FZD4, MAGEA3, PALMD, MT1H, IKZF1, CST6, PPL, GZMA, SIRPG, LGALS1,
GPR171, DRC9, ATF3, CXCL9, ATP5F1B, SELE, SLC44A4, UCHL1, PACSIN3, MAPKAPK5, MITF, SPINK5, S100A2, PDHX, SOSTDC1, FOXC1, LBH, GPR183, PER2, CXADR, MRPL40, KRAS, BAG2, BPIFA1, EAPP,
EML4, CXCL8, CES1, NR4A1, SELL, SCNN1A, C3, RESF1, STEAP1, MYCL, GZMK, DEFB1, KLRK1, COL4A5, KRT18, MUC16, MMP12, MAMLD1, BHLHE41, SLC22A4, GALNT12, ABCC5, BMP4, DKK1, MAP7,
FOSL2, MAGEA12, DNAJB2, WFDC2, TACSTD2, TSC22D1, SLC27A2, GOLT1B, IL7R, UPF3B, TUBB2A, THAP11, EPCAM, GSTA4, SRC, GZMB, IFT20, SOD1, PFKL, QDPR, SLC47A1, ITK, GPRC5A, CCL19, CSTA,
ADAMTS1, ENO2, ANXA1, CRIP2, TCEAL9, NME4, NXN, MBOAT7, TXNDC9, SERPINI1, PRKCH, MAGEA6, PAIP2B, CST3, SINHCAF, CPVL, ID4, UPK1B, LCN2, HMGCS1, TSPAN1, AKAP12, TBXA2R, IGSF1, CKB,
BTG3, DAXX, MEIS1, NEBL, CD9, TGFBI, E2F2, KRT8, KYNU, PITX1, PDE4D, KRT17, MT1F, PRF1, ALDH3A1, KRT19, RHOB, BBOF1, SORD, TGM2, MAGEA1, GZMH, BIN1, FAM107A, GSTP1,
IPCEF1, PYROXD1, CD1C, UBE2G2, P4HTM, GPC4, CUEDC1, MED24, AGR2, SCARA3, IDO1, CREB3L1, SSX1, NUSAP1, SCGB2A2, IL33R, AMACR, PGAM1, PAN2, KDM3A, IL6, NPC2

Down-regulated or lower (248):
ABCA8, ABHD3, ACSL1, ADCY1, ADO, AEBP1, AGRN, ALDOB, ALOX15B, AMIGO2, ANGPTL2, ANGPTL4, ANKRD11, ANKRD36, ANPEP, APPL2, ARMCX1, ASS1, AZGP1, BRINP1, CA12, CA2, CALM3, CASP10, CAV1,
CCNG2, CCNI, CD36, CD44, CDA, CDC25B, CDH17, CEACAM1, CELF2, CEMIP, CHD7, CHI3L2, CHIC2, CHST15, CHST2, CIAO3, CLC, COL6A2, COLEC12, CPE, CPT1A, CRYBG1, CUL2, CXCL12, CXCL14,
CYP1B1, DACT1, DCHS1, DCN, DDX3X, DGKZ, DHRS2, DKK3, DLC1, DLK1, DLX2, DNAJA3, DNMT3A, DRAM1, DSCC1, DSE, EEF1A2, EIF1B, EIF5A, EN1, ENC1, EPYC, ERLIN1, EXT1, FABP1,
FAP, FOXO1, FUT1, FXYD5, GABRA2, GABRE, GAP43, GATA2, GLS, GNPTAB, GRK5, GSPT2, HBB, HEPH, HEY1, HIPK1, HLA-DQA1, HNMT, HOMER2, HOXB6, HPS5, HSD17B2, HSPA1A, HSPA8, HTRA1,
IARS2, IFI6, IGFBP5, ISL1, ITGA4, ITGAV, JMJD6, KBTBD11, KLF10, LAMB3, LEPR, LGALS4, LPL, LUM, LZTS1, MAF, MARCKS, MARCKSL1, MDM2, MELK, MEP1A, MGLL, MIA, MICALL2, MMD,
MMP3, MNT, MPO, MPPED2, MRPS16, MTCL1, MUC1, MYH10, NADK, NBPF10, NCAM1, NDP, NEFH, NID1, NLGN4X, NOTCH1, NOTCH2, NPTX2, NRCAM, OLFM4, OPN3, PAFAH1B1, PCK1, PCNA, PDGFC,
PDGFRA, PDGFRB, PDIA3, PDPN, PHLDA2, PHTF2, PIEZO2, PLA2G2A, PLAC8, PLAT, PLEKHM1, PLIN2, POLR3G, PPP2R5E, PRKAR1A, PRKCA, PRKDC, PRSS3, PXDN, RAB8A, RAPGEF2, RBM34, RELB, RFTN1, RND3,
RNF167, RTN2, RUFY3, RUNX1, SAMSN1, SCD, SCG5, SCUBE2, SDC1, SELENOW, SEMA3C, SERPINA5, SFRP4, SH2B3, SH3BGRL3, SIDT2, SIKE1, SLC20A1, SLC25A20, SLC2A5, SLC35D1, SLC35E2B, SLC39A14, SLC39A6, SLC3A1,
SLC5A6, SLC6A15, SLCO4A1, SMAD7, SNAI2, SOCS1, SOCS2, SPINK1, SST, STAR, STK10, STMN2, SUPV3L1, TAC1, TAGLN, TAGLN3, TARDBP, TARP, TBXAS1, TENT4A, THBS2, TIMP3, TLE4, TMEM164, TMSB15A,
TMX1, TNFRSF10B, TRIM22, TRIM9, TSPAN7, TSPAN8, TTC39A, TUBB2B, TXLNA, TYMS, UCP2, UGT2B17, USP7, VNN1, WASHC4, WASL, WTAP, YME1L1, ZBTB18, ZDHHC7, ZEB1, ZIC1, ZNF804A
